# CRCGN011_HEPG2_24H:G10

Organism: Homo sapiens
Source: Harmonizome dataset Carcinogenome Chemical Perturbation Carcinogenicity Signatures
Set type: small molecule perturbation
Association: gene-small molecule perturbation associations by differential expression of gene following small molecule perturbation
Measurement: gene expression by L1000 assay

fd & c blue no. 2 5.0 um perturbation at 24 h in HEPG2 (Carcinogenome)

Increased expression (70):
- MAMLD1 (mastermind like domain containing 1)
- NMU (neuromedin U)
- INPP4B (inositol polyphosphate-4-phosphatase type II B)
- CSK (C-terminal Src kinase)
- PPARG (peroxisome proliferator activated receptor gamma)
- HEBP1 (heme binding protein 1)
- CARMIL1 (capping protein regulator and myosin 1 linker 1)
- PEX11A (peroxisomal biogenesis factor 11 alpha)
- E2F2 (E2F transcription factor 2)
- MYLK (myosin light chain kinase)
- NUDT9 (nudix hydrolase 9)
- TESK1 (testis associated actin remodelling kinase 1)
- SSBP2 (single stranded DNA binding protein 2)
- PPP1R13B (protein phosphatase 1 regulatory subunit 13B)
- DENND2D (DENN domain containing 2D)
- CHN1 (chimerin 1)
- RNF167 (ring finger protein 167)
- RRS1 (regulator of ribosome synthesis 1)
- VAV3 (vav guanine nucleotide exchange factor 3)
- MEST (mesoderm specific transcript)
- CSRP2 (cysteine and glycine rich protein 2)
- NR1H2 (nuclear receptor subfamily 1 group H member 2)
- KLHL9 (kelch like family member 9)
- MAP3K14 (mitogen-activated protein kinase kinase kinase 14)
- WNT16 (Wnt family member 16)
- CCNF (cyclin F)
- ZNF395 (zinc finger protein 395)
- MAGEA6 (MAGE family member A6)
- GPATCH8 (G-patch domain containing 8)
- GPER1 (G protein-coupled estrogen receptor 1)
- ADGRE5 (adhesion G protein-coupled receptor E5)
- PROSER1 (proline and serine rich 1)
- ILKAP (ILK associated serine/threonine phosphatase)
- DCTN3 (dynactin subunit 3)
- IKZF1 (IKAROS family zinc finger 1)
- REG1A (regenerating family member 1 alpha)
- MSANTD3-TMEFF1 (MSANTD3-TMEFF1 readthrough)
- UFM1 (ubiquitin fold modifier 1)
- TMPRSS3 (transmembrane serine protease 3)
- NVL (nuclear VCP like)
- CUTA (cutA divalent cation tolerance homolog)
- ZNF711 (ZFX family zinc finger ZNF711)
- CD40 (CD40 molecule)
- ASAP2 (ArfGAP with SH3 domain, ankyrin repeat and PH domain 2)
- DYNLT3 (dynein light chain Tctex-type 3)
- TREM1 (triggering receptor expressed on myeloid cells 1)
- ENDOU (endonuclease, poly(U) specific)
- ZSCAN9 (zinc finger and SCAN domain containing 9)
- STON1 (stonin 1)
- SEMA4A (semaphorin 4A)
- CDH10 (cadherin 10)
- FAM149A (family with sequence similarity 149 member A)
- ZNF589 (zinc finger protein 589)
- TRIM39-RPP21 (TRIM39-RPP21 readthrough)
- COQ8A (coenzyme Q8A)
- NETO2 (neuropilin and tolloid like 2)
- NOTCH4 (notch receptor 4)
- ZSCAN26 (zinc finger and SCAN domain containing 26)
- LSM2 (LSM2 homolog, U6 small nuclear RNA and mRNA degradation associated)
- SARS1 (seryl-tRNA synthetase 1)
- REG1B (regenerating family member 1 beta)
- CSNK2B (casein kinase 2 beta)
- SERTAD2 (SERTA domain containing 2)
- WDR33 (WD repeat domain 33)
- PARP6 (poly(ADP-ribose) polymerase family member 6)
- ZNF232 (zinc finger protein 232)
- ZFP36 (ZFP36 zinc finger CCCH-type)
- HOXD9 (homeobox D9)
- SNRPA1 (small nuclear ribonucleoprotein polypeptide A')
- DENND5B (DENN domain containing 5B)

Decreased expression (37):
PCNA, HEATR1, IARS2, LDHD, CCDC86, MAP7, G3BP1, GTPBP8, ST6GALNAC2, SESN1, DNAJA3, IFRD2, CCNB2, GNA11, FBXO7, AZGP1, DYNC1LI2, IFNGR1, GABARAPL2, NUCKS1, AGPAT5, CD58, NUP62, NPDC1, HOXB13,
OXA1L, CHURC1-FNTB, EDEM1, FERMT1, NRIP1, DDX42, TMOD3, PRPF19, STK32B, PROS1, SLC44A4, DUSP13A
